TL-HRAS-24
Homo sapiens, Enrichr library LINCS L1000 Chem Pert Consensus Sigs

Set type: genes differentially expressed after treatment with a drug or compound
Resource: https://maayanlab.cloud/sigcom-lincs/#/Download

Up-regulated or higher (247):
ABCC2, ABCC3, ABCG2, ABHD4, ACKR3, ADIRF, ADM, AGAP1, AGR2, AHNAK2, AKR1B10, AKR1C1, AKR1C2, AKR1C3, ALDH3A1, ALDH5A1, ANGPTL2, AOPEP, AQP3, AREG, ARFGEF1, ASS1, ATF3, ATP1A2, ATP2A3,
ATP2B1, AVPI1, BAG3, BASP1, BCAS3, BCL3, BLVRB, BOP1, BSG, BTG2, CA12, CALML5, CASP7, CCN5, CD55, CDH1, CDH17, CDKN1A, CEBPB, CFD, CIDEC, CLTB, CNIH4, CPS1, CPSF1,
CRIP1, CXCL2, CXCL5, CXCL8, CYC1, CYP1A1, CYP24A1, DDIT4, DNAJB1, DSP, DSTN, E2F2, ELF3, EMP2, EPB41L4B, EPN2, ESR1, FA2H, FASN, FBP1, FCGBP, FGFR1, FOSB, FTH1, FZD5,
G6PD, GABRE, GALNT6, GATA3, GCLM, GCNT3, GDF15, GDPD3, GLDC, GNG11, GPRC5A, GPX2, GRK5, HBB, HDGF, HGD, HILPDA, HMOX1, HNRNPA3, HSF1, HSPA1A, HSPA6, HSPB8, HTATIP2, IER5,
IL32, INA, INAVA, INSIG1, INSL4, ITPR3, JAG2, JCHAIN, JUND, JUP, KDM3A, KIAA0753, KLK10, KLK11, KLK7, KLK8, KRT1, KRT14, KRT18, KRT8, KYNU, LAMA5, LEP, LPAR2, LRP10,
LSM5, LY6D, MAP3K9, MAST4, MCF2L, MINDY1, MISP, MLPH, MMD, MMP3, MSLN, MTUS1, MUC16, MUC5B, MYBL1, MYO5C, MYOF, MZB1, NAMPT, NBEA, NCOA2, NFKBIA, NOTCH3, NQO1, NR0B1,
NR4A2, NRCAM, OPN3, PCNA, PCSK1, PDE4D, PDGFRL, PERP, PFKFB3, PFKP, PGD, PGGHG, PHLDA1, PHLDA3, PIEZO1, PIK3C2B, PIR, PKP3, PON2, PON3, POU2AF1, PPL, PRKD2, PRKDC, PRPF4,
PTGES, PTGS2, PTP4A1, RAB25, RAD21, RBPMS, RHOF, RRM2, S100A14, S100A7, S100A8, S100P, SCD, SCRIB, SERPINB2, SIK1, SLC16A5, SLC16A6, SLC19A2, SLC25A13, SLC39A8, SLC3A2, SLC5A6, SLC6A14, SLC75A1,
SLC7A11, SLC7A5, SLIT1, SMC1A, SMOX, SNAP25, SPR, ST18, STK26, SUPV3L1, SYBU, TACC2, TALDO1, TCEA1, TCIM, TENT5A, TFAP2C, TFF1, TFF3, TFPI2, TGIF1, TIMCC, TIMP4, TKT, TLE2,
TM4SF1, TMEM131, TNFRSF21, TPBG, TPD52, TPM4, TRIM16, TSKU, TSPAN15, TTC39A, TXN, TXNRD1, UCHL1, UCP2, UGDH, VEGFA, VPS28, WWC1, XBP1, ZFP36, ZNF217, ZNF331

Down-regulated or lower (247):
A2M, ABHD10, ACOT9, ACSL4, ACSL5, ADAM12, ADAMTS1, ADD3, ADO, ADORA2B, AKR1A1, ALDH1A3, ALDH9A1, AP2M1, APOBEC3G, ARG2, ARL6IP5, ARMCX2, ATOX1, ATP10D, ATP6V1D, B4GALT5, BBOX1, BDH2, BEX4,
BPI, C4BPA, C7, CALD1, CAMP, CAPN3, CAVIN3, CCR2, CD1C, CD59, CDC42, CDC42EP3, CDH11, CDH2, CEACAM1, CETN2, CFH, CFI, CHEK2, CKAP4, CLEC2B, CLEC4A, CNN3, CNOT4, CNP,
COL15A1, COL1A1, COL1A2, COL21A1, COL3A1, COL6A3, COPS2, COPS7A, CORO1C, CPVL, CTSH, CTSO, CXCL13, CYBRD1, DAB2, DCN, DDAH1, DNM1L, DNM3, DOCK4, DPYD, DSE, DYSF, ECI2, EMX2,
ENPP2, ENPP4, EVI2A, EXTL2, FBLN5, FBN1, FCER1A, FGFR3, FGL2, FILIP1L, FMO1, FSTL1, GASK1B, GATM, GBP1, GJA1, GLIPR1, GPATCH8, GPC3, GPRC5B, GPX1, GPX7, GSTA1, GSTT1, GUCY1A1,
HLA-DPB1, HNMT, HOXA10, HP, HS3ST1, IDO1, IFI16, IFI44, IFI44L, IFI6, IFIT1, IFIT5, IFITM2, IFITM3, INTS6, IQGAP2, ITGA2B, ITGA6, KCTD12, KRT5, LEF1, LGALS1, LGALS2, LHFPL6, LIMA1,
LOX, LPAR6, LRRC17, LTF, LUM, MAF, MAGEA3, MAGEA6, MAT2B, MFAP2, MLF1, MMP1, MOXD1, MRPL40, MS4A6A, MTCL1, MX1, MYLK, NDN, NME7, NOTCH2, NPL, NPY, NREP, NSL1,
NUPR1, OAS2, P4HA1, PAPSS2, PDGFC, PDGFRA, PDP1, PEA15, PEBP1, PEG3, PENK, PFDN5, PGAM1, PLAT, PLSCR3, PLXNC1, PPP1R3C, PPP2R3C, PRKAR2B, PRR16, PSMB8, PSTPIP2, QDPR, RAB38, RAMP1,
RBX1, RCAN1, RELN, RGL1, RGS4, RNASE6, RNF167, RPA3, RPS4Y1, S100A2, SAMHD1, SCGB1A1, SCML1, SCRG1, SDC2, SELENOP, SEMA3A, SERPINA3, SERPINA5, SERPINE2, SERPINF1, SFRP1, SLA, SLC26A2, SLC2A10,
SLCO4C1, SLFN12, SMARCA1, SNAI2, SNAP23, SORBS2, SOX9, SPARC, SPINK1, SRPX, STUB1, SULT1C2, TBC1D4, TCEAL9, TDO2, TGFBR2, TGM2, THBS1, THBS2, THY1, TIAM1, TIMP3, TLR4, TMT1A, TNFSF10,
TNFSF13, TOMM34, TPST1, TPST2, TRAPPC4, TRIB2, TSPAN6, TSPAN8, TTC1, TUBA1A, UAP1, UBA3, UBE2N, UBL5, UQCR10, UROD, VCAN, VEGFC, VNN1, WASF3, ZCCHC24, ZNF586
